Set: BRD-K73739802
Species: Homo sapiens
Database: Harmonizome dataset LINCS L1000 CMAP Chemical Perturbation Consensus Signatures
Set type: small molecule perturbation
Association: gene-small molecule associations by differential expression of gene following small molecule perturbation
Measurement: gene expression by L1000 assay

Increased expression (223):
LMX1B, GNG11, GLB1L, ADH5, ARHGEF3, PRKAG1, ATPAF2, ALDH4A1, GNS, MID1, ATN1, POGLUT2, PCDHA5, ASB9, F2R, MXD4, CDH5, LYRM1, ROBO1, PIK3C2A, PRM1, CLDN17, PLA2G4A, LYRM9, METTL9,
RAMP2, CTSF, TBXAS1, ARHGEF5, ASCC3, FGF3, ACE, SNAP25, ETV1, ZNF428, EYA4, AHR, PCDHB6, IGF2BP3, BAG1, ATG3, TSSK2, WIF1, CRTAP, OVOL1, PPP1R37, FBN2, MDFIC, DEFB4A, NMUR1,
HFE, PKLR, MTHFSD, RXYLT1, NAAA, MICU2, ATXN7L1, SIX3, PPIA, ZFHX3, PTGER4, KLHDC2, RBM3, COMMD8, DGCR6L, PCDHA3, TM4SF20, SLC26A2, C1GALT1C1, FZD10, RIMS1, ELOVL6, MTSS1, IVL, CD58,
PTPRG, ERAP1, ARL5A, C4BPA, DRG2, TFAP2A, GPR173, STRN, C22orf31, NKX6-1, FSTL4, EEA1, CCNH, POU6F2, MRPS31, TPK1, TXNDC15, TSC22D1, PHKG1, LPAR6, MRPS15, KANK3, HADHA, COQ3, HEMK1,
KCNQ2, GNPTAB, SPON2, CST8, HCCS, ENPP2, OSGEPL1, CHAD, STON1, SMAD6, CPS1, HLA-DMA, XPNPEP2, MAP2K6, PPA2, IL16, TMEM106B, PIGL, EFNB3, OCA2, FLVCR2, HUS1, RMDN1, ABCG1, LACTB2,
MCTP1, ZNF586, FGF18, SPC25, CENPQ, PLCG1, SEZ6L2, EFCAB11, TP53I3, LTBR, FAM182A, HTR3A, P3H4, CFAP46, DSPP, SOX14, PCDHGA3, NUDT6, FZD8, DKK4, IL17RC, FBLN5, ROPN1B, ERGIC2, COL9A1,
POLG2, HERC2P3, SPRR2B, ACTR6, ELK3, SUPT3H, GUF1, BCKDHA, MAGEC2, ACTL7A, LAPTM4A, CYP4F2, GRM4, PGAP1, ERVMER34-1, AVPI1, NECAB3, UBA3, HMGCL, GMCL1, WFDC1, DSG3, RANBP17, ELAC2, DKK1,
CRYBB3, PIK3R3, CYB561, RCBTB1, RGS20, NUP42, LIPE, C10orf95, CHST2, MPDZ, SLC35H1, EFNA5, TYMP, TEX28, CTSC, CASP8, TAF6L, FNDC11, DLX6, B9D1, HYAL1, ESPN, DNAJC15, SCNN1B, RBBP9,
ATR, CASP1, THBS3, MRPL41, CIDEC, IPO8, ZNF785, OSMR, STRA6, ABO, AGBL5, EPAS1, EN2, CAMK1, LGI2, SMCP, COTL1, RAP1B, EPS8, PARN, POMT2, PDE3B, PMCH

Decreased expression (251):
LPAR2, SLC39A14, ILF3, MAP2K1, TYK2, RECQL4, RAF1, NME1, HBS1L, ZNF395, SLC1A1, TTC4, SMG5, NPLOC4, SMG8, CILP, MKRN2, PFKFB3, MARS1, YBX1, S100A14, NUP133, MTHFD1, GMEB1, PATZ1,
PDHA1, CRKL, ERBB4, ZC3HAV1, CCDC93, AZU1, POLDIP3, CTRL, SRF, COL11A1, SLC7A5, EI24, TFIP11, RGS4, CA2, PRTN3, IPO13, CORO7, OTUD4, MAK16, KCNE4, NR3C2, RGS16, DNMT3B, ACP6,
PITPNB, TRIP12, XKR8, CDC25A, LINC01963, ADGRG3, LTBP1, ARCN1, SATB1, PRPF3, SLC35D1, TSC1, GREM1, MRC2, CER1, CPSF1, DEPTOR, PHLPP2, UBA1, PPP1R3C, UBE2Q1, KLHL26, CXCL12, EIF4A3, CCL15,
FOSL2, ARID5A, CAPN1, ATP13A3, MAP2K3, JAK1, PSMB4, TADA3, ZNF204P, ARHGAP22, PBRM1, PIK3R5, SUPT16H, PRCC, IQGAP1, CCT3, GBE1, RNASE2, DLG3, ZBTB40, RTN3, CCT8, FYCO1, PLAAT2, NUCLEOLIN,
MYB, MEF2D, ARMCX1, MOGAT2, SLC26A4, DENND4B, ABRAXAS2, AGL, ATP11B, FAM193B, MACIR, MPO, CLEC11A, TCF20, RNASE3, PRDX1, SIRT7, PTK2B, UBE3C, HIC2, BCL11A, MRTFA, CLDN8, DIAPH1, PAIP2B,
CLK3, PMAIP1, SCUBE3, ADNP2, GORASP1, RPAP1, ZNF93, PRG2, PPP2R2A, MAPK1, GPBP1L1, RNF123, GGA3, LTF, CASC3, INHBA, ZNF85, NRDC, PPME1, RNF10, WT1, LRRC14, RRAGA, CCDC81, KLK1,
GJA1, TOPORS, FAAH, GNAS, IRAG2, DHX9, AARS1, CUL4A, CRY2, BECN1, RBM41, DTX4, RBCK1, MS4A3, DDX3X, CTSG, CHAF1A, ZNF335, IGHMBP2, ZNF202, FOXH1, ELANE, THRA, PRDM2, UNC119B,
PFKP, SLC38A10, M6PR, IPO9, RBM4B, TOP3B, TUBG2, FAU, ANKRD13C-DT, SLC7A1, EXT1, DENND1B, HDGF, POLR2L, MYO9A, ESRP2, RASGRP3, BSPRY, ADAR, TMEM47, P4HA1, SUPT5H, AHSA1, LRRC59, GATM,
ZNF257, CPSF4, MFN2, WDR37, ACIN1, VDAC2, LRRC2, ZNF16, ARMC6, DGKD, NASP, STAP2, EIF3D, AGO3, TREM1, CTNNBL1, CSNK2A1, HAX1, EGOT, IGBP1, NEDD8, NUP210, CLC, HPS6, DVL3,
RIGI, PABPC4, GSTM4, PLPBP, KANK1, HECTD3, DCAF4, OVOL2, GCC1, PAN2, PADI2, ZFY, SSRP1, KNL1, FOXJ2, TRAF6, GMPR2, MDN1, FBXO34, NOL9, PKP2, IFFO1, PDP1, CYP26A1, CAB39L,
ATP6V1E1
